ZNF280B
Homo sapiens, Enrichr library LINCS L1000 CRISPR KO Consensus Sigs

Set type: genes differentially expressed after knockdown, knockout, mutation or overexpression of the named gene
Resource: https://maayanlab.cloud/sigcom-lincs/#/Download

Up-regulated or higher (243):
ACSBG1, ADAMTS3, ADAT1, AKAP7, ALCAM, ALDH1A1, ALDH1A2, ALOX5, ANO10, ANXA3, ANXA6, AOX1, APOB, AQP1, AQP4, ARHGAP6, ARMCX1, ART3, ATP5MC2, ATRAID, B4GALT6, BAALC, BACH2, BASP1, BCAT1,
BCHE, BCL11B, BMP7, CACNA1D, CAMP, CCDC88A, CCND2, CD200, CD40, CDC42, CDH13, CDH19, CDH2, CDKN3, CDR2, CEACAM8, CHI3L1, CHP1, CKAP4, CKS1B, CLEC11A, CLGN, CNIH1, CNN3, CPQ,
CREB5, CRIP1, CSAD, CSPG5, CST3, CXCL5, CXCL6, CXCL8, CYP4F3, DEFA4, DIO1, DKK4, DLST, DNAJA3, DNAJC9, DNMT3A, DSC3, DTNA, EDN3, EFCAB11, EFHC2, ELANE, ELF1, ELK3, ELOVL5,
EMX2, EN1, ETNK1, F2R, F2RL1, F5, FABP6, FADS1, FAM169A, FBXO5, FCN1, FGA, FGB, FGFR3, FGG, FHIT, FKBP11, FKBP14, FOXG1, GABRA5, GAD1, GAPDH, GCHFR, GGH, GINS1,
GJA1, GLOD4, GNAS, GPC4, GPR19, GPX7, GRIA2, GSTA1, GTF3A, HHEX, HIRA, HMMR, IQGAP2, IRS2, KCNJ16, KCNK3, KIF14, KLK5, LACTB2, LDB3, LECT2, LEPR, LGALSL, LGI1, LGSN,
LMO3, LMO4, LRIG1, LRP4, LTF, LY6H, LY75, MAGEA12, MAGEA3, MAGEA4, MAGEA6, MLF1, MMP16, MMP8, MPO, MRM3, MRPS16, MS4A3, MSLN, MT1M, MYH10, NAP1L2, NDN, NEFH, NEK2,
NKX2-2, NLRP2, NR1H4, NRN1, NRXN3, NSL1, NTS, NUDT11, NUP58, NUSAP1, OLFM4, PAPPA, PAQR3, PBLD, PBX1, PCDH8, PCDH9, PCP4, PDE8B, PDLIM5, PENK, PLBD1, PLSCR1, POLE3, POSTN,
POU4F1, PRAME, PRIM1, PRKD3, PROM1, PRPF19, PSD3, PTBP2, PTP4A1, PTX3, PXDN, QPCT, RBP1, RFC5, ROBO1, RORA, RPN2, RPS4Y1, S100A12, S100A8, S100A9, S100P, SAMD4A, SAXO6, SCG5,
SCGB2A1, SCGB2A2, SCRG1, SIKE1, SLC1A1, SLC25A6, SLC2A5, SMC1A, SMC2, SOX11, SPATS2, SPOCK1, STC2, STEAP1, SULT2A1, SYNGR3, TCF4, TFPI, TFPI2, TIMM22, TIMM9, TIMP1, TIMP4, TKTL1, TM4SF20,
TM4SF4, TMEM47, TMSB15A, TNFAIP8, TNNT1, TPD52L1, TSPYL5, TTBK2, TYRP1, UGT2B28, USP10, UTP20, VCAN, WASF1, ZMYM5, ZNF184, ZNF281, ZNF423

Down-regulated or lower (243):
IFIT3 EHF RNF19B CD248 CIZ1 SERPING1 CXCL10 C2 BLNK RALB SAMD9 BAHCC1 TMEM176A PODXL TRPV2 STX1A SPATS2L ID1 PHLDA2 C3 C1S EAF2 MGLL CEACAM7 CDH1
CTIF PLAAT4 PNPLA6 LUM CBX1 C3AR1 DEFB1 HACD2 ELN MXRA5 MKRN1 KANK1 PPL GPR107 TOX3 SIRT3 ZNF586 SLAMF7 TXN GPNMB FKBP9 DDC LY96 SEMA3B TBC1D8
TMEM164 SCGN PBX3 UBE2S CRYBG3 GAB2 ADCY9 SOWAHC ZDHHC6 TM9SF3 DAB2 PALLD GALNT10 JCHAIN SHTN1 OLFML2B MICAL1 LAMP5 TSPAN8 RSAD2 RAB20 CDHR5 LPCAT1 CDC42BPB DEGS1
APOL6 ANOS1 TPD52 KCNAB2 TOB1 NEDD4L LSM5 LMNA RIN2 RTP4 C1QB LILRB3 ACSL5 KLRK1 FOSB BPGM TCTA KRT18 MET TNFRSF14 CHMP6 LILRA4 LILRB1 EZR C1QA
ACTN4 NCOA2 AIM2 COL5A2 NPEPL1 BCAR3 LGALS4 NKG7 THBD PYCARD HLA-DQA1 AMIGO2 PHLDA1 NVL JMJD6 FBLN1 CTBP2 SOX13 AOC1 SLC39A8 PLXNC1 GZMB SEMA4D DLGAP4 CLU
NADSYN1 GBP2 CLTB GDF15 TSPAN4 AVL9 CHST15 PFKFB3 SFRP4 RGS5 VASH1 MVP MKNK1 CASP1 PDCD4 TUBB3 HERC1 INSR CAPG SLC7A5 NR2F1 PEG10 RRP12 PDGFD JAG2
SPATA20 DOCK9 CNOT3 CEACAM1 EMP1 IFI35 ADCY7 JAG1 TOR4A MCOLN1 TCF3 ITGAX PDGFRB STAB1 FOXF1 PGPEP1 CXCL14 ADIRF LILRB4 B3GNT3 NDRG1 STK17A ST3GAL1 CXCL9 GZMA
CADM1 SMS MYOF MXI1 OSBPL3 ABLIM1 DSP PRKAR2B SOX9 TMEM176B TUBB2A PWWP3A KRT14 BIRC7 SEMA3C MAD1L1 TYMP NRP1 NUDT4 PLXNB2 GIPC1 CFB ZNF185 RBM34 CTNND1
AMDHD2 CAPRIN1 DUSP5 NAV2 MBP BIK SMPD1 DDA1 TP53I3 CDK18 PGGHG ESRP2 CCR5 GPRC5A CTSC BTG2 LGALS3BP SLC16A6 CAMK2N1 ITGB1 SGMS1 OASL GPX1 HSPB8 GBP1
CXCL11 PDZK1IP1 CXCL12 TMEM14A PLS3 PLAAT3 PTK2 AGRN TTC39A CD8A ASPH SH3BP4 RNASET2 CASP7 S100A2 SERPINA5 ENG CLEC2B
